Erythrophagocytosis Anti-Inflammatory Programming Bmdms GSE145243 2
Mus musculus, Enrichr library RNAseq Automatic GEO Signatures Mouse

Study: GSE145243
Set type: genes differentially expressed between conditions of a GEO RNA-seq study

Up-regulated or higher (250):
Cd74, Brwd1, Rhob, Csf2rb2, Hk3, Marchf10, Tmem158, Jund, Tnk2, B4galt5, Mgst1, Rplp1, Plekha3, Furin, Evl, Ankrd13b, Dclk1, Epb41l1, Dhrs9, Tpcn2, Cd300a, Gm8113, Pi4k2a, Ptgs1, Rnf181,
Chil3, Arhgap6, Erdr1x, Slc25a13, Gpr65, Itgax, Pcid2, Blnk, Sys1, Csf2ra, Ptprs, Rhoc, Il7r, Anpep, Serpinb9b, Ephx1, Msx3, Vwf, Il1rl2, Dtnbp1, Fam219a, Ptpre, Igf1, Sh2b2, Slc35f6,
Ttc27, Itgb2, Cyba, Gask1b, Plaur, Niban2, Clec10a, Limk1, Mfsd12, H2-Aa, Ercc6, Itpkb, Pdgfa, Mfge8, Nab2, Mmp12, Itgb3, Tfeb, Cipc, Gpnmb, Ap2m1, Cebpa, Ctsz, Pdlim1, Litaf,
Tanc2, Rab3il1, Oit3, Pdcd1lg2, Pdp1, Fcgr2b, Klf9, Rnf19b, Zfp703, Ampd2, Isyna1, Pkdcc, Tnfsf12, Bhlhe40, Klf4, Mgat1, Tmem37, Gm5345, Mras, Nek6, Anxa4, Smap2, Tifab, Wsb2, Ddhd1,
Ralgds, Lipn, Ang2, Cd274, H2-Ab1, Adamtsl5, Il11ra1, Cdh1, Slc29a3, Hebp1, Ier3, Fyn, Irs2, Slc9a6, Slc6a8, Psap, Plekhf1, H2-DMb1, Pim3, Mgl2, Ptger2, Csf2rb, Rilpl2, Smurf1, Arg1,
H2-DMa, Mafb, Nfil3, Bcar3, Nkain1, Gna15, Tusc3, Ms4a4a, Zyx, P2ry1, Znrf2, Daglb, Flt1, Gsto1, Elmo2, Cd151, Hsph1, Sh3tc1, Flrt2, Mmp19, Atp6v0a1, Pld3, Cd300ld, Amz1, Soat1,
Egr2, Oxct1, Il27ra, Scimp, Dolpp1, Casp6, Vat1, Jup, Traf5, Ak2, P2ry14, Abcg1, Wdr91, Rftn1, Atf5, Prkcd, Phospho1, Ccr1, Ak8, Dok2, Spsb4, Gipc1, Arhgap10, Clec4a3, Galnt6,
Pdia4, Pals2, Fgfr1, Rnase2a, Batf3, Pex26, Syvn1, Atp6v1b2, Gda, Cldn11, St6galnac4, Actr1b, Tbc1d16, Lgals3, Tmt1a, Atf3, Pmepa1, Zfp385a, Ttyh2, Chil4, Tiam1, Psmb10, Ptgir, Abcd2, Ado,
Baiap2, Plekha1, Galnt9, Gprc5b, Mcf2l, Cavin1, Ccl2, Atp6v0d2, Adgre5, Tfrc, Colgalt1, Hfe, Junb, Slc27a6, Map4k1, Ahnak2, Atp1a3, Knop1, Cish, Bcl2a1b, Mindy1, Matk, Cln5, Timp2, Lmna,
Creg1, Gabarapl1, Focad, Dlgap4, Pcyox1l, Cyp2ab1, Socs6, Etv3, Irf4, Dusp4, Cd36, Scly, Crlf2, Cnrip1, Inpp5a, Angptl2, Dcbld2, Crat, Cblb, Rgl1, Tspan5, Phgdh, Tmem132a, Clec7a, Fosl2

Down-regulated or lower (250):
Abcc3, Sh3bgrl, Arhgap18, Hprt1, Klra2, Cybb, Serinc3, Slfn8, Fam107b, Dock8, Selenop, Fbxl4, Dynlt1a, Rtp4, Rhof, Arhgap19, Icam1, Cd300e, Epb41, Slfn9, Adrb2, Ctsc, Pid1, Gsap, Sh3pxd2a,
Rigi, Ppp1ccb, Itgal, Dhx58, Slfn5, Itga6, Ifi47, Calcrl, Clec4e, Stk26, Birc3, Lpar6, Lpcat2, Arrb2, Ifi203, Trim30a, St3gal5, Slc7a7, Gm5431, Tor1aip1, Smpdl3b, Stab1, Traf1, Rapgef5, Maf,
Ctla2b, Spata13, Ralgapa2, Tmsb4x, Evi2, Ralgps2, Trim30d, 9930111J21Rik2, Dipk2a, Siglece, Tmem176a, Ehd1, Limd2, Ifi35, Slc44a1, Cap1, Marcksl1, Lgals9, Icosl, Il17ra, Lyn, Tpd52, Slc16a10, Rad18, Cxcl16,
Tmem171, Ikbke, Stk17b, Pstpip2, Gdpd1, Wwp1, Nox1, B4galt6, Pilrb2, Eogt, Nlrp3, Eid1, Erlin1, Elk3, Sash1, Igfbp4, Trim12c, Retreg1, Fam3c, Lst1, Col18a1, Skil, Mndal, Osbpl8, Akr1b8,
Cd180, Arpc2, Asph, Cyrib, Stat2, Ssh2, Oasl2, Pram1, Fmnl3, Stat1, Irgm2, Rrad, Tnfrsf11a, Fnbp1l, Nlrc3, Tifa, BC005537, Gmfg, Nfkbie, Tlr13, Slc39a14, Ints6l, Sema4d, Pygl, Nol4l,
Ccl3, Ly86, Uchl1, Nlrc5, Tk1, Lcp1, Ccdc50, Sp100, Hdac9, Znfx1, Arpc3, Hacd2, Spp1, Lpcat4, Hmox2, Nid2, Clec4d, Fgr, Stat4, Elmo1, P2ry12, Ets2, Tlr2, Kcnj2, Folr2,
Sp110, Phf11d, Klhl6, Cttnbp2nl, Rasgef1b, Clec12a, Evi2b, Pik3cg, Slc20a1, Slc39a4, Raet1e, Oas2, Lix1, Cited2, Ms4a6b, Fpr2, Apobec3, Epn2, Ptpn6, Ccl4, Acod1, Ptpn12, Lpin2, Eea1, Parp8,
C3, Samd9l, Aif1, Map3k5, Irak2, Ncoa7, Dgkd, 2900026A02Rik, Morc3, Sncaip, Xylt2, Rgs18, Rtn4, Cpd, Slco2b1, Helz2, Traf3ip3, Rap2a, Vasp, Cdk14, Gng2, Tmed8, Abcb4, Swap70, Mbnl1,
Rnd3, Rcbtb2, Siglec1, Cxcr3, Aoah, Arap3, Parp12, Oas3, Kras, Nanos1, Nfxl1, Evi2a, Irgm1, Pilra, Pcdhga8, Casd1, Parp14, Fcgr1, Ppp1r13b, Il13ra1, Cmah, Fnbp1, Ell2, Pou2f2, Abcc4,
Ampd3, Smim3, Adar, Nectin4, Tmem176b, Rnf150, Saa3, Neurl3, Ogfrl1, Me1, Clec5a, Fyb1, Adam17, Mapkapk2, C1galt1, Hck, Pnp, Xaf1, Nfkbiz, Coro1a, Ctnnd2, Irf9, Eif2ak2, Rsad2, Tnf
